# TAAR1 knockdown 96h HCC515

Organism: Homo sapiens
Source: Enrichr library L1000 Kinase and GPCR Perturbations
Set type: genes differentially expressed after knockdown, knockout, mutation or overexpression of the named gene
Resource: https://clue.io/

Up-regulated or higher (300):
IL12RB1, BICDL1, HEATR6, PIP5K1A, ZKSCAN5, ZFHX2, RPS8, EXOSC9, OR7A17, SENP3, IKZF4, ANXA2, LPAR4, RAD52, RPL34, OGG1, FLJ11292, RPS20, TRMT1, ATP5IF1, IDH3A, DCAF17, TNFRSF9, ENO3, CXCL6,
HOXA10, FAM106A, HSD17B10, PIN4, LPL, EED, ENTPD4, RHCG, VHL, MACF1, MYC, LUZP1, ZSCAN12, ZNRF4, HMOX2, TUBG2, TTR, RPL23A, FAAH, PTH1R, PGP, RPL23AP32, PAPPA2, CCR10, SNAPC5,
OR2B6, CAPN5, CHAF1B, CCDC85B, CHD3, SULT4A1, TSC22D3, IFNA16, LILRP2, METTL2B, RGS14, WNT8B, GPX7, SSBP1, C2CD2L, MAGI1, KIAA0485, ACTL7A, ZNF672, HPX, MBP, CPT2, KCNK13, PUS3, ESRRG,
GH2, GAPDH, LOC730227, PHF20L1, FERMT2, OR10H2, ST8SIA3, RFXAP, RBM28, NSA2, TASOR, GRK6, TPT1, MON2, PTGS2, PIN1P1, RDH8, TEX11, LINC00339, MPI, NR1D2, DDX54, SLC29A2, PLBD1, QKI,
PPID, SEMA5A, DNAJB12, HTR1A, KDM4D, LPCAT1, MADCAM1, GPR50, RO60, RPS27, BPY2, H2AJ, RNASEH1, LAS1L, FADS1, LRRC36, MAP2K5, GET3, ZBTB20, DPF3, DDX28, INHA, MXD3, ASB6, TMEM209,
KIF25, REN, OGA, PPP1R12A, COMMD8, CYTH4, GLP1R, DZIP3, MAP2K4, CT62, SPATA6, ARRB1, KHK, POLR3C, PRKACG, RPS3, PKD2L1, MKRN2, RPS4X, SPDL1, RPS13, LRIT1, CA12, PFDN4, PPP2CB,
USP32, NMRK2, IRF5, SLC25A3, RPS23, SMPD2, PRDM8, RBM48, SGCB, ENSA, TYK2, MTA2, EVL, SPAG11A, SRGAP2, NUDT18, CYP2R1, SCNN1D, PFDN1, TCL6, APLP1, C1QBP, GORASP1, LTB4R, SLC24A1,
RPL19, RPL12, NAT9, MYT1, CGA, TCP11L1, RPS12, PDCD5, SSX3, DVL2, ZNF22, WDR45, PIK3CG, DNASE2B, NFKBIE, ACTA2, ST7, SH2D4A, POTEKP, RGS9, DDX23, ZYX, GNL3LP1, DLL3, ATP6V0B,
KSR1, RPS6, DKFZP547G183, RAB11FIP3, ECI1, RPL4, LYRM9, SFRP5, FAM3A, VEGFC, ZCWPW1, ST8SIA4, EHHADH, UBE2M, RPS24, LOC646934, CHRD, RPS16, LOC400084, LINC01711, MYO15A, EPHX2, MFSD11, HDDC2, SNAP25,
RPL39, SF3B5, LOC441204, ASPA, DDX52, KIAA0753, ASIC3, ARR3, SCN11A, MINAR1, METTL25B, PLEKHA4, DNAH7, DDX5, CRLF2, USP25, NAPG, PRDM11, PAQR4, HIVEP1, RPL32, MAN2A2, KCNA4, DAP3, ARL2,
TACR2, COL4A4, FSTL4, ACTB, FGF17, SIM2, SLC5A5, ENTREP2, MICALL1, UBE2D1, GPR37L1, MAGEL2, RPL3, SLC18A1, C19orf53, NDUFB2, SCIN, MGC2752, NOTCH2NLA, KCND1, TMEM212, CFL1, STOML1, RASSF1, SH2D3C,
RRP9, RPSA, CST5, RAD54L2, GNL2, NUDT7, ZZEF1, ECT2, PCDHA5, PIWIL1, FGF22, HABP4, HTR1F, DVL3, EIF4E2, C11ORF48, ANGEL1, METTL5, HSPA14, ADARB2, LIME1, AMZ2, H6PD, SNX17, RPL6

Down-regulated or lower (300):
ABCB9, ABCC9, ACOX1, ACVR2A, ADGB, ADGRV1, ADRA1A, AGBL3, AGRN, AHDC1, AKAP5, AKAP6, ALDH3B2, ALOXE3, AMELY, AMOT, ANKRD12, ANKRD34C, AP4E1, APOOL, ARHGEF11, ARHGEF16, ARK2N, ARL15, ARL4D,
ASCL2, ASF1B, ASGR2, ATG7, ATP11A, ATXN3L, ATXN7L1, AVL9, B3GALT5, BCL2L1, BPESC1, BSDC1, BTRC, BUB1, C5AR2, CA5A, CACNA1C, CACNA2D3, CALB2, CALCR, CBARP, CBL, CBLN1, CCAR2, CCDC177,
CCDC40, CCKAR, CD44, CD63, CDY1, CEACAM21, CHRNA4, CLEC4E, CNNM2, COG2, COLEC10, CPN2, CRKL, CYSLTR1, DES, DGCR11, DHFR, DHRS9, DHX34, DIAPH2-AS1, DMPK, DNAJC16, DUSP21, EIF4G2, ENOX2,
EPHA5, ERICH1, ESS2, EYA3, FAM135A, FBXW10B, FCMR, FIRRM, FNTB, GABARAPL3, GABRB1, GAS8-AS1, GCM2, GJA9, GLRA3, GLS2, GLYR1, GMNN, GPD2, GPR161, GPR75, GRM5, GSTT4, GUCY1B2, GUCY2F,
H2AC16, H2BC3, H4C6, HCG4B, HCN4, HDAC4, HDGF, HOMER3, HRH4, HSF1, HTN3, IDH1, IDS, IFNA5, IL13, IL2RB, IL36G, ITGA5, ITIH3, JAKMIP2, KCNB2, KCNE1, KCNH6, KCNV1, KLHL11,
KLKB1, KNL1, KPNA1, KPNA3, KRT35, KRTAP4-7, KRTAP9-9, LCOR, LEF1, LGALS13, LHX6, LIMS1, LINS1, LMTK2, LOC100508797, LRP1B, MAGEB3, MAPK14, MAPK8, MAPRE2, MASP1, MCHR1, MCUB, MEA1, MED13,
METTL3, MIA2, MIER2, MILR1, MTERF3, MTMR7, MTNR1A, MYO7B, NAIP, NCKIPSD, NDNF, NDUFB4, NGDN, NOL9, NR2E3, NSD3, NTN3, NUP93, OCM2, ONECUT1, OR7E87P, OSBPL10, OTUB2, PAQR5, PCDHB6,
PCDHGA11, PCDHGB6, PDCD1LG2, PDE6C, PDE6H, PDLIM4, PGPEP1, PIK3C2G, PLA2G2F, PLCB2, PLEKHF2, PLEKHM1, PLN, PMCHL1, POMP, PON1, POU2F3, POU3F4, POU4F3, PPEF2, PPIL2, PPP2R2B, PPY2P, PRKAA2, PRKAR1B,
PRKCG, PRPH2, PRSS53, PSD4, PSG9, PSIP1, PSMA2, PSMD7, PTENP1, PTH, PTK2B, PTPRC, PTPRO, PURG, QTMAN, RAP2B, RAPGEF4, RARS2, RASL10A, RBMY2FP, RCVRN, RERE, RETN, RFPL1, RHBDL1,
RNF185, RNF186, S100P, SAXO6, SBNO2, SCAND2P, SCRN3, SLC12A3, SLC16A10, SLC19A4P, SLC20A2, SLC25A1, SLC34A1, SLC38A2, SLC5A2, SLC67A1-AS, SMARCC1, SMG7, SMG7-AS1, SMPD3, SNAPC3, SNED1, SNRNP25, SNTB2, SOX18,
SOX2, SOX3, SPIN2A, SSUH2, SUV39H2, TAF13, TAF2, TARDBP, TBX1, TCEA2, TCF7L2, TFB1M, TFPT, THAP3, THOC5, TIA1, TM9SF1, TMC7, TMX4, TNFRSF4, TNFSF18, TNPO2, TNR, TOP1, TRANK1,
TRIM10, TRIM3, TRMT61A, TRPC7, TSPO2, TSSK1B, TTC22, TUT7, ULBP1, USP21, VAC14, VENTXP1, WDR7, WNT16, WNT6, XPO4, XRCC2, YIPF6, ZDHHC13, ZEB1, ZNF234, ZNF355P, ZNF432, ZNF638, ZNF81
